# CPC006 SW480 6H-15-deoxy-?12,14-prostaglandin j2-10.0

Organism: Homo sapiens
Source: Enrichr library LINCS L1000 Chem Pert
Set type: genes differentially expressed after treatment with a drug or compound
Resource: https://clue.io/

Up-regulated or higher (85):
ABCA1, ABHD6, ACTG1, ADH5, ADRA1A, AHNAK, AKAP8L, AKAP9, ANKRD12, ANXA2P1, APBA1, ARIH1, ASRGL1, ATG9A, BCL2L14, BEX4, CAPZA2, CASKIN2, CASP1, CCL25, CCNC, CD40, CD81, CDH3, CEP68,
CEP76, CHML, CHRNA9, CLN3, CLU, CPED1, CREB3L1, CTSZ, DDX31, DECR2, DICER1, DMWD, EDEM1, ENSA, EP300, EPOR, FBXL12, GJD2, GRIN1, HNRNPA3, HOXA11, HSP90B1, IFT81, IGFBP1, IGFBP2,
IL16, ITGA4, JUN, KXD1, LAP3, LLPH, MELK, MIA2, MVB12B, NEU2, NPFFR1, NSUN6, NUP214, NUP93, OLFML2B, PHGDH, PHKA1, PIP4K2A, PTK2B, PTMA, RFC2, RGS9, RRAGA, SLC19A4P, TFDP1,
TJAP1, UBQLN2, UBR7, URI1, USP15, ZNF586, ZSCAN2, ZSCAN5A, ZSWIM1, ZWILCH

Down-regulated or lower (44):
- CHP2 (calcineurin like EF-hand protein 2)
- ID2 (inhibitor of DNA binding 2)
- ZNF862 (zinc finger protein 862)
- PTPRK (protein tyrosine phosphatase receptor type K)
- EPHX2 (epoxide hydrolase 2)
- CTSD (cathepsin D)
- SCP2 (sterol carrier protein 2)
- AKR1C1 (aldo-keto reductase family 1 member C1)
- ZNF83 (zinc finger protein 83)
- ATP2B1 (ATPase plasma membrane Ca2+ transporting 1)
- GNL3L (G protein nucleolar 3 like)
- AK2 (adenylate kinase 2)
- ASMT (acetylserotonin O-methyltransferase)
- CCL5 (C-C motif chemokine ligand 5)
- CD164 (CD164 molecule)
- FOXG1 (forkhead box G1)
- COL4A3 (collagen type IV alpha 3 chain)
- ASIC2 (acid sensing ion channel subunit 2)
- COPB2 (coat protein complex I subunit beta 2)
- CASP10 (caspase 10)
- ALDH6A1 (aldehyde dehydrogenase 6 family member A1)
- EGFR (epidermal growth factor receptor)
- TNFRSF21 (TNF receptor superfamily member 21)
- PSMD10 (proteasome 26S subunit, non-ATPase 10)
- DCUN1D4 (defective in cullin neddylation 1 domain containing 4)
- KDELR2 (KDEL endoplasmic reticulum protein retention receptor 2)
- CYP3A43 (cytochrome P450 family 3 subfamily A member 43)
- PPP1R7 (protein phosphatase 1 regulatory subunit 7)
- BMP7 (bone morphogenetic protein 7)
- TRAPPC13 (trafficking protein particle complex subunit 13)
- PLEKHH3 (pleckstrin homology, MyTH4 and FERM domain containing H3)
- CEP85 (centrosomal protein 85)
- SDHAF3 (succinate dehydrogenase complex assembly factor 3)
- ATF7IP (activating transcription factor 7 interacting protein)
- FPGS (folylpolyglutamate synthase)
- TSPAN4 (tetraspanin 4)
- AOX1 (aldehyde oxidase 1)
- RPA1 (replication protein A1)
- ADO (2-aminoethanethiol dioxygenase)
- PPIL2 (peptidylprolyl isomerase like 2)
- CYTL1 (cytokine like 1)
- REEP4 (receptor accessory protein 4)
- ABCC5 (ATP binding cassette subfamily C member 5)
- RREB1 (ras responsive element binding protein 1)
